Set: Mll1 Dot1L Cooperate Meningioma-1 GSE76749 1
Species: Mus musculus
Database: Enrichr library RNAseq Automatic GEO Signatures Mouse
Study: GSE76749
Set type: genes differentially expressed between conditions of a GEO RNA-seq study

Up-regulated or higher (250):
1700020L24Rik, 2410004B18Rik, AB124611, Abcc2, Actn1, Acvrl1, Afap1, Agpat4, Agps, Alas1, Alas2, Amotl1, Anpep, Anxa1, Apobr, App, Aprt, Aqp1, Arhgap45, Arhgdib, Arpc4, Arrb2, Arsb, Astn2, Atg9a,
Atg9b, Atp6v0b, Atp6v0c, Atp8a1, Atp8b4, B4galnt3, B4galt6, BC023829, BC030500, BC035044, Bin3, C3ar1, Cacna1h, Calm1, Ccdc125, Ccdc88c, Ccm2, Ccnf, Ccno, Cdc20, Cdk2ap2, Cdkn1c, Cebpb, Cfp, Chst13,
Prn, Ckap2l, Cldn15, Clec12a, Clec5a, Cnn2, Cotl1, Creld2, Csf2rb, Csf2rb2, Ctsb, Ctse, Cyp11a1, Cyp2a5, Cyp2j6, Cyp2j9, D330020A13Rik, Daglb, Dctn1, Dgat2, Dhcr24, Dio2, Dnajb14, Dstn, Efhd2,
Efnb2, Ehbp1l1, Elovl1, Emb, Esyt3, Ethe1, F5, Fam124a, Fasn, Fat2, Fcgr2b, Fcgr3, Fhl3, Fkbp11, Fmo5, Folr1, Foxc1, Furin, Gask1b, Gatm, Glrx, Gm8116, Gmip, Gpam, Gpr84,
Gpx1, Grap2, Grm6, Gtse1, Gsr, H2az1, Hbb-y, Hp, Hs3st5, Ifngr1, Ighv1-20, Ighv1-7, Ikbke, Il1rl1, Il6ra, Inf2, Irak3, Ireb2, Itgb2, Kcnk12, Kctd10, Mpp1, Lair1, Lamtor3, Larp1b,
Lcp2, Lhfpl2, Lipe, Lmo2, Lpcat2, Lrp1, Macir, Mapk13, Mapkapk3, Mcpt8, Mfn2, Mgam, Mindy1, Mlx, Mmp2, Mns1, Mogs, Mras, Mrgpra2a, Mrgpra2b, Mrgprb1, Msrb1, Mtus1, Myo18b, Nbeal2,
Ncf4, Ncoa4-ps, Neu1, Nfam1, Nlrp1a, Nox1, Nqo1, Nrip3, Omp, Otud4, P2ry2, P3h1, Pcsk9, Pdyn, Peg3, Pgd, Pgrmc2, Plac8, Plod3, Polg, Pop1, Potefam3b, Ppm1h, Ppm1l, Pram1,
Prdx5, Prkcb, Prkcd, Prtn3, Psen2, Psma4, Pstpip1, Ptgr1, Ptgs1, Ptpn7, Ptprf, Pxk, Pxylp1, Rab1b, Rab32, Ramp3, Rasal3, Rasgrp4, Rflnb, Rgmb, Rgs13, Rhbdf2, Rhou, Rpia, Rps6ka1,
Sdf2l1, Serpinb1a, Sez6l, Sgpp1, Sirpd, Slc16a7, Slc28a2, Slc4a2, Slc66a2, Slc8b1, Slco4a1, Soat1, Spata13, Sphk1, Sphk2, Spi1, Srgn, Sri, Stk16, Stt3b, Surf4, Syde2, Tbkbp1, Tbrg1, Tbrg4,
Tcirg1, Tiam1, Tle1, Tle3, Tmem214, Tmem53, Tmem63a, Tnfaip2, Tnnt2, Tom1, Tpcn1, Trem3, Tspan32, Tspo, Ttc7b, Tuba4a, Tubb3, Uap1l1, Unc119, Unc93b1, Vav1, Vcl, Vps18, Wdr1, Zfand2a

Down-regulated or lower (250):
1700025G04Rik 2900026A02Rik Abca4 Abl1 Ache Adgra2 Adgrd1 Adgrg1 Adgrg6 Afap1l1 Ahdc1 Ahi1 Akap7 Aldh1b1 Angptl2 Apobec1 Arhgap26 Arhgap29 Arhgap32 Auts2 B4galnt4 B4galt4 Bambi Bcl2 Bclaf3
Bkgd Calcoco1 Ccr2 Cd180 Cd27 Cd34 Cd48 Cd93 Cdc14b Cdca7l Cdk19 Cdyl Cep78 Chsy1 Cirbp Clybl Cnksr3 Cnn3 Cnot12 Cobll1 Coro2a Crim1 Csgalnact1 Ctr9 Ctxn1
Cux1 Cxxc5 Cyria Dab2ip Dbn1 Dlx3 Dnmt3b Dse Dsp Dzip3 Efna5 Egr1 Eif4e3 Hlf Epb41l2 Ephb2 Epsti1 Exoc3l2 Ext1 Eya2 Fabp5 Fam169a Fam234b Fbn2 Fgd1
Flt3 Foxp1 Fut8 Fyn Gab1 Galnt6 Gfra1 Gipc3 Glg1 Gm44973 Gng2 Golm1 Gvin1 H2-DMa H2-Ob H2ac23 Hacl1 Hdac7 Hivep2 Hmgn3 Hoxa3 Hoxa5 Hoxa7 Hoxa9 Hpgd
Ift56 Igfbp7 Il10rb Il12rb2 Il6st Irf2 Irf8 Irs2 Itga6 Itga8 Itgb3 Itgb5 Itih5 Kank2 Elk3 Kiz Klhl5 Kremen1 Ksr1 Lancl1 Lca5 Lims1 Lpar1 Lrrc8c Lypd6b
Lztfl1 Macroh2a1 Maml3 Map7 Mef2c Mex3a Mllt3 Mmp12 Msi2 Msrb3 Myl10 Myo16 Nefh Neurl3 Ngly1 Nhsl1 Nipsnap1 Nlrp10 Nphp1 Nrgn Nrp1 Nt5dc1 Nupr1 P2rx3 P4ha1
Pabir2 Pam Pag1 Parp14 Pdk1 Pfkm Pgm2l1 Phc1 Phf21a Phka2 Phlpp1 Pkdcc Plek Polr3gl Ppm1e Ppp1r13b Prcp Prkacb Prkca Prkce Prkd3 Psmb8 Psmb9 Ptprg Ptprj
Ptprs Tns1 Rab38 Rabgap1l Rag2 Raph1 Rasa3 Rbpms Rcor2 Reps1 Rere Rgs10 Rhbdd2 Rhoq Rnf141 Rnf150 Rnf213 Rspo1 Rttn Runx2 Sema4d Septin6 Serinc5 Serpina3g Serpinb10
Serpinf1 Sestd1 Sfmbt2 Sh3bgrl2 Shfl Shroom3 Siae Sla2 Slain1 Slc16a10 Slc35d3 Slc39a10 Slc44a1 Slc44a2 Lat2 Slc9a9 Socs2 Sox4 Srgap3 Ssbp2 Stk39 Tamalin Tap2 Tbc1d4 Tcf4
Tgfbi Them7 Thsd1 Thsd7a Thy1 Tjp1 Tlr12 Tmem123 Tmem151b Tnfsf10 Tox Trim24 Trpm4 Tsc22d1 Tspan2 Tspan3 Ube2h Uri1 Vangl2 Vwa8 Wt1 Zbtb10 Zfp503 Zfp521 Zfp703
